# RS-102221

Organism: Homo sapiens
Source: Enrichr library LINCS L1000 Chem Pert Consensus Sigs
Set type: genes differentially expressed after treatment with a drug or compound
Resource: https://maayanlab.cloud/sigcom-lincs/#/Download

Up-regulated or higher (244):
PTPRG TRPV2 ABCC4 PSMA2 NME4 PTGDR ELOVL5 MMP8 ALG8 CALML4 FASN SMC1A RNF128 NPRL2 STAP1 IVNS1ABP STEAP1B ATP2B4 VLDLR GALNT10 GPATCH8 SUCO NHP2 GSDMB TGFBI
KIF5B LXN CYCS G6PD COCH P2RX5 SMAGP TENT5A LOX NELL2 OLFM4 BCL11B CLCA1 S100A10 IKZF1 AGTR1 EXOC7 B2M DPP4 NUDT11 DLX5 CPM NPY1R CRISP3 PRF1
ITGB7 CXCL14 EIF3B HLA-F CTPS1 POLR2I TRAPPC3 EXT1 CEMIP COL6A2 DEFA5 S100A2 S100A6 MMP7 PRG2 GZMB GALC CDC45 AKR1C2 PAK2 SERPINE2 TIMM9 ZFP36L2 RUBCNL IL13RA2
GNG11 MYBL1 CEACAM1 RANBP1 SDF4 CEACAM6 MAGED1 PHACTR2 DDX21 HDDC2 DEFA6 TACSTD2 SLC27A3 HLA-A EML3 DMBT1 BPI PMM1 ADM KLRF1 PTGER3 PSAT1 GGH HLA-C TPD52L1
NELFCD NR1H2 PSMB8 MMP9 AMMECR1 BICC1 CD44 ATP1A1 COMT TUBB6 DNAJA3 SLC6A15 FXYD5 EZH2 GRB7 MMP1 CLINT1 CHN2 UCKL1 MAN1A1 PGAM1 LRRC59 LY6E LAMB1 TGFBR3
PSMD8 ABCE1 STX3 NEO1 AKAP7 BCL11A RARRES1 ERAP1 SELL GRIA2 UCHL1 CADM1 PGAP3 DESI2 AKR1C1 SMYD3 AKT1 CAV2 AZGP1 DNAJC9 SLC6A8 OGFOD3 GANAB HPGD DEFA4
CEACAM8 GPR171 PRC1 GJA1 NDUFB6 CHI3L2 TBC1D9B MSX1 AKR1C3 TCN1 HOXB7 PRAME TMX4 TNC LGALS2 RSAD1 TATDN2 TSPYL5 ARG1 TRIP6 GNE E2F2 PRDX2 CCDC86 TCL1A
COG5 SLC39A14 GPI ENPEP P4HB GSPT2 SLC2A1 TMEM158 PGRMC2 CAST ALDH1A2 ZNF512B CORO2B NT5E AVEN PLAU S100A7 HNRNPAB PAK1 PPP1R1A LTF ANPEP IPO5 CHST2 ADCY1
ZAP70 CD247 ARPC5 LPAR1 GPM6B FAM162A CNN3 PSMB9 EGLN1 ITGA7 OPN3 EFNB2 NNMT TUBG1 A2M SLPI TMEM43 ELP1 FLRT3 CAPN3 ENO2 NT5DC2 YTHDF1 STK17A WNT5B
RASA1 HLA-B LEF1 HLA-G KRT5 RPN2 PIN1 GNAS CAPN15 PRKCB SERPINA1 GPR37 WDR45B SEH1L GATA3 HLA-DOB CD59 APOB ZIC1

Down-regulated or lower (242):
ST6GAL1, ZC2HC1A, CPA3, ALCAM, GASK1B, KRT7, CSRP1, TMPRSS3, DPYSL3, FBLN1, BIK, ZMYM2, TPD52, TNFAIP3, HTRA1, CYP4B1, ENOPH1, RNF167, NFKBIA, LYPD1, CPT1A, EFNA1, PIM1, VDR, FNBP1L,
PDCD4, BMP2, MXRA5, BTG2, CTTN, R3HDM4, PBX1, C7, NT5C2, NOTCH1, JUND, DNAJC12, SLC12A7, EIF5, TSPAN8, RHOB, OXA1L, AZIN1, ALDH1A3, OARD1, MT1G, RIPK2, COL14A1, GPX1, ISLR,
FXYD6, VWF, NBEA, MN1, FAM110B, MSLN, SPR, THBS2, SAT1, PRKCI, TOB1, SLC50A1, SOBP, SMCO4, CPD, RRAGD, ACTC1, GAS1, OSBPL1A, C5AR1, IL1B, TRMT112, WWTR1, CSF1R, SFRP4,
BLNK, EIF5A, ESRP1, ERBB4, SCNN1A, ITGAV, ETV1, CD93, BST2, BHLHE41, SRC, LITAF, RPS4Y1, S100P, STXBP2, TACC2, DACH1, PTGES, PMP22, CEP57, SULT1C2, APBB2, PODXL, EVA1B, INAVA,
HSD11B1, ABAT, CLDN7, CLU, PDE4B, SORL1, TNFSF13, PLAAT3, ROBO1, MYOF, UEVLD, SQOR, DNAJB6, CTNNB1, ZBED2, LAP3, ATF3, TNNT1, CARMIL1, SLC38A1, GPRC5B, CD9, GNAI1, NINJ1, CILP,
SULT1A1, ZNF423, HIP1, DEFB1, HOPX, EPB41L4B, ACKR3, TNIP1, DOCK4, PBX3, EIF2S3, MEIS1, NEDD4L, NR2F1, SLC39A8, ARPC4, ELN, ANOS1, FNBP1, UCP2, CRISPLD2, PPARD, FBXO21, TRIM8, GLUL,
ASS1, NUPR1, TREM1, FOSB, COL5A2, TAF10, GPM6A, EFHD2, EVI2A, TSC22D3, BAD, RFC2, MAFB, PPP1R14B, RGS2, SELENOP, CES2, EGR1, ZMIZ1, ASCL1, CPS1, BGN, CLDN10, CRABP1, KRT8,
IL1R1, PHLDA1, DHRS2, CITED2, ZNF706, LMO2, SOWAHC, MYO5C, TMSB15A, MTUS1, FAM107A, BANF1, TSPAN12, TOX3, NLRP2, ACOT9, FERMT1, CLCN4, HPSE, HMGB2, SPARCL1, TNS3, SIK1, SLIT2, FTH1,
SIRT3, ICAM2, PRDX1, RBM47, EFHD1, CDKN1B, DMTF1, NAV2, TMEM100, KRT18, SLC7A11, VAMP8, NEBL, FMR1, IDH1, STON1, NR2F6, CLTB, MOAP1, TNFRSF1A, PEG3, LIMCH1, ATP6V1C1, C1QA, TNFAIP2,
FBP1, AK4, ASPN, COL3A1, CFD, CHST15, PGC, AGR2, ADCY2, C1QB, CTNND1, LAMP5, DNAJB1, PLLP, INHBB, PDGFRL, KLHL23
